# SR-1001

Organism: Homo sapiens
Source: Harmonizome dataset LINCS L1000 CMAP Chemical Perturbation Consensus Signatures
Set type: small molecule perturbation
Association: gene-small molecule associations by differential expression of gene following small molecule perturbation
Measurement: gene expression by L1000 assay

Increased expression (2):
COQ8A SIRT3

Decreased expression (1):
TUBB6
